Organism: Homo sapiens
Source: Harmonizome dataset LINCS L1000 CMAP Chemical Perturbation Consensus Signatures
Set type: small molecule perturbation
Association: gene-small molecule associations by differential expression of gene following small molecule perturbation
Measurement: gene expression by L1000 assay

Increased expression (13):
TLR4, GASK1B, ADAM10, TCTA, NFATC3, ARHGAP24, TBC1D8B, AFTPH, MEFV, MINDY2, RC3H2, MTHFSD, STX3

Decreased expression (7):
- SIRT3 (sirtuin 3)
- IKZF1 (IKAROS family zinc finger 1)
- FAHD2A (fumarylacetoacetate hydrolase domain containing 2A)
- ANGPTL2 (angiopoietin like 2)
- TXNDC9 (thioredoxin domain containing 9)
- NOVA2 (NOVA alternative splicing regulator 2)
- CEACAM21 (CEA cell adhesion molecule 21)

Gene set: BRD-K87886529
